Gene set: Genes Down-Regulated In Cerebellum Of 18 Week Old Atxn 1 154Q/2Q Mice Treated With ASO Vs Vehicle GSE114674
Species: Homo sapiens
Database: Enrichr library HDSigDB Human 2021
Study: GSE114674
Set type: gene signatures collected for Huntington's disease research
Resource: https://www.hdinhd.org/

Genes (400):
ABAT, ABCA1, ABHD4, ACAN, ACSF2, ACSL3, ACTA2, ADAMTS20, ADAMTSL4, ADCYAP1R1, ADGRG1, ADORA2B, AGT, AIF1, AIF1L, AK3, AK7, AKR1B10, AKR1B15, ANLN, ANTXR1, AP1S2, APOD, APOE, AQP4,
ARHGAP24, ARHGDIG, ARHGEF28, ARID5A, ARMCX5-GPRASP2, ARNT2, ARSB, ASAP3, ASPA, ASPG, ATP13A4, ATP8B2, BASP1, BCAS1, BLNK, BMP2K, C1QB, C1QC, C1QL3, C1QTNF5, C3, C3AR1, C4A, C4B, C4B_2,
CARHSP1, CARNS1, CASP3, CASTOR1, CCDC3, CCDC80, CCND1, CD24, CD33, CD38, CD63, CD68, CD84, CDH6, CDK18, CDON, CELA1, CEROX1, CERS2, CFAP251, CHAC1, CHRM2, CHST3, CLDN11, CLIC4,
CLU, CMTM5, CNP, CNPY2, COBLL1, COCH, COL16A1, CPM, CPNE6, CREG2, CRYZL2P, CSF1, CSF1R, CSF3R, CSGALNACT1, CSRNP3, CST3, CTSS, CTXN1, CX3CR1, CYP26B1, CYP4X1, CYTH4, CYTL1, DENND2B,
DNAAF9, DNAH12, DOCK10, DOCK8, DPY19L1, DPYSL3, ECEL1, ECM2, EDIL3, EDNRB, EFHD1, EFNB3, EHD3, ELAVL2, ELOVL1, EMILIN2, EMP2, ENDOD1, ENPP4, ENPP6, EPB41L2, EPHB1, EPS8, ERBB4, ERBIN,
ERMN, ETNPPL, EVA1A, EVI2A, FA2H, FABP5, FABP5P3, FAM163B, FAM216B, FCGR2A, FCGR2B, FCGR2C, FLNC, GAB1, GABRA3, GAL3ST1, GALNT15, GASK1A, GATM, GDPD2, GFAP, GFRA1, GJA1, GJB1, GLUD1,
GLUD2, GNG11, GPR139, GPR17, GPR34, GPR37, GPR83, GPRASP2, GPRIN3, GRM5, GSTP1, HADHB, HAPLN1, HAPLN2, HCLS1, HEXA, HEXB, HOMER2, HS3ST2, HS3ST4, HVCN1, IFIT3, IGSF11, IL33, INPP4B,
INPP5D, INSC, ISOC1, ITGAM, ITGB2, ITGB4, ITM2C, ITPKB, JAM3, KCNC2, KCNK13, KCNQ3, KCNS3, KLK6, LAG3, LAPTM5, LCP1, LGALS9, LGALS9B, LGALS9C, LHFPL2, LHFPL3, LIMK1, LITAF, LIX1,
LMO4, LPAR1, LPL, LRRN1, LXN, LZTS1, MAG, MAL, MAMDC2, MAN2B1, MAP3K20, MARCHF1, MARCHF8, MATN4, MBP, MCF2, MEIS2, MFRP, MIAT, MLC1, MMD2, MOBP, MOG, MPEG1, MPPED1,
MSANTD3-TMEFF1, MTURN, MXRA7, MYL9, MYRF, NAT8, NAT8B, NCKAP1L, NDE1, NDRG1, NDST4, NFAM1, NGEF, NKAIN1, NKAIN2, NNAT, NPAS3, NPC1, NPSR1, NRBP2, NRSN1, NTNG2, NTRK2, OASL2P, OLFM4,
OLIG1, OLIG2, OPRL1, P2RY13, PACS2, PADI2, PAPSS2, PAQR6, PARVG, PCDH10, PDE1B, PDE8A, PDGFD, PDLIM2, PEX5L, PGM5, PHGDH, PHKG1, PHYHD1, PIK3R1, PIP4K2A, PLA2G7, PLAAT3, PLCL1, PLD4,
PLEK, PLEKHB1, PLEKHH1, PLIN3, PLLP, PLP1, PLXNB3, PM20D1, PMEPA1, PNMA2, PPIP5K2, PRDX6, PRR18, PRR5L, PSAT1, PTER, PTGR2, PTK2B, PTPRC, QDPR, RAB31, RAMP1, RARRES1, RASAL3, RASGEF1B,
RASGRF2, RASGRP3, RASSF4, RFTN1, RGS20, RGS4, RGS6, RHOG, RIDA, RLBP1, RND2, RPS6, S100A1, SALL1, SASH1, SDC1, SDK1, SEC14L5, SELENBP1, SELENOP, SELPLG, SEMA3A, SERPINA3, SERPINB1, SERPINE2,
SFXN5, SH3GL3, SH3TC2, SHISAL1, SHTN1, SIGLEC6, SLAIN1, SLC17A6, SLC1A2, SLC25A13, SLC25A18, SLC2A4, SLC38A1, SLC38A3, SLC39A12, SLC6A11, SLC6A5, SLC7A2, SLCO2B1, SLIT1, SLN, SMCO3, SNED1, SOX10, SPARCL1,
SPART, SPP1, SREBF1, STK32C, STX1A, STXBP6, SUCLG2, SULF2, SYTL2, TEAD1, TF, THBS2, TLE4, TLR3, TMBIM1, TMCC3, TMEFF1, TMEM117, TMEM125, TMEM132B, TMEM179, TMEM229A, TMEM278, TMEM63A, TMIE,
TMSB4X, TNFAIP6, TNFRSF1B, TP53BP2, TPRKB, TREM2, TRIM36, TRPS1, TWSG1, TYROBP, UCHL1, UGT8, UNC93B1, VTN, VXN, WIPF1, ZCCHC12, ZCCHC18, ZCCHC24, ZDHHC22, ZMAT4, ZNF217, ZNF365, ZSWIM6, ZWINT
